FAM168B
Homo sapiens, CM4AI KOLF21J CRISPRi Gene Perturbation Atlas, Harmonizome

Up-regulated genes (205):
ABCB5, ACKR1, ACOX3, ACSM5, ACTL10, ADAM12, ADAM29, ADAT3, ADGRF5, AKR1D1, ALDH3B2, AQP1, ARMH2, ASB1, ASB17, ASB9, ASCL3, ASGR2, BAAT, BCAN, BLOC1S4, BMP5, BTC, BTN1A1, C11orf16,
C11orf87, C19orf53, C22orf15, C3AR1, C6orf89, CAPS, CATSPER3, CCDC83, CCR3, CCR4, CDHR5, CDKN2A, CDKN2C, CFAP47, CHRNA6, CHRNG, CLCN1, CMPK2, COL15A1, COL8A1, CRX, CSAG3, CSNK2A3, CSTA, CTAGE9,
CX3CL1, CXCL3, CYP27B1, CYP2C8, DBX2, DCAF8L2, DDN, DIRAS2, DRD5, EDDM3A, ELOVL4, EMC4, EN1, ETDA, FAM90A26, FBXW4, FGF16, GALP, GALR3, GCSAM, GHRH, GIMAP2, GM2A, GOLGA8T, GP2,
GPR35, GRAP, GSG1L2, H2BC18, H2BC3, H3-5, H4C14, H4C16, HAO2, HBA2, HBM, HSPB2, IFNK, IGF2BP3, IL17RB, INTS8, ITGB7, KCNF1, KCNMB1, KLHL33, KRT15, LAMP3, LARP7, LEP, LHFPL7,
LMOD2, LOC124902694, LONRF3, LTF, LY6G6F, MAPRE1, MEIG1, MGARP, MRPL55, MS4A15, MYOM2, NCBP2L, NHLRC1, NMBR, NMNAT1, NOTCH2NLB, NOTO, NPAS4, NPFFR2, NPIPA8, NPIPB8, NPY2R, NTRK2, NTS, OCSTAMP,
OPRK1, OPRL1, OPRM1, OR13J1, OR1R1, OR56B2, OR5B2, OR9A2, PAX2, PCDHGB1, PCK1, PCNP, PGR, PIK3R4, PLA2G12B, PLEKHG5, PLVAP, PNOC, POTEE, POU4F2, PPP1R15B, PPP3CB, PRG3, PROX2, PSG3,
PTGER2, PTGR3, PTH, PTOV1, PTPRH, QTRT1, RAB30, RGCC, RIT1, ROPN1, RUSC2, SCN2B, SCNN1B, SGPP2, SHOX2, SKIC8, SLC25A31, SLC51B, SLC5A9, SLFN11, SLX1A, SMIM35, SMIM41, SMLR1, SNRNP40,
SPATA25, SPATA31A1, SPEGNB, SRGN, STK31, TAF7L, TCHH, TEKTL1, TEX26, TGM1, THEM5, TMEM236, TMEM270, TMIGD2, TMPRSS12, TNFRSF18, TOPAZ1, TRIM63, TRIML1, TUBB8, TWIST1, VANGL1, VARS2, VASN, VCX3A,
WDR5B, WT1, ZBTB24, ZNF365, ZNF575
